Set: CRCGN016_MCF10A.TP53.M_24H:P18
Species: Homo sapiens
Database: Harmonizome dataset Carcinogenome Chemical Perturbation Carcinogenicity Signatures
Description: n-nitrososarcosine 10.88 um perturbation at 24 h in MCF10A.TP53.M (Carcinogenome)
Set type: small molecule perturbation
Association: gene-small molecule perturbation associations by differential expression of gene following small molecule perturbation
Measurement: gene expression by L1000 assay

Increased expression (1000):
ADGRE5, STK10, NUDT9, GNAI1, ABHD6, HMG20A, WIF1, CXCL2, RRS1, DOCK2, MYLK, DDN, COMP, RNFT1-DT, MAMLD1, ATXN7L1, LAGE3, ICAM3, HHAT, DYRK3, ABCC5, CADM1, ZNF586, DEPDC5, AGR2,
SSBP2, SLC35B1, AMDHD2, IHH, AIRE, EDEM1, MYF6, NUDT6, GPER1, CHAD, AGL, ADPRH, PPARG, HBA1, CEND1, REV1, PRKCQ, SNAP25, HDGFL3, SCN1B, HEYL, MERTK, GNG7, DRD4, BBS7,
CCDC92, PYGM, MINDY1, KCNQ4, MEF2C, MYBPC2, VEGFD, ID2, COLQ, TNNI2, CCL1, HEMK2, KIF5C, JRKL, NSMAF, LHX5, MYH2, IL1R1, PGC, HROB, NKX6-1, CTNNA2, HIC1, ASTN1, ATP2A1,
FRS3, CCKAR, WFS1, PRMT7, HBB, PDE11A, RPS6KC1, AMHR2, GFI1B, P2RY14, ROCK2, GET1, DLX6, HSPB6, OBP2B, RDH14, SPATA7, ACTN2, IKZF4, SCARA3, STARD8, SNAP91, REV3L, HYAL4, KDM5D,
KCNH4, HPS4, PRDM5, DHX57, LGALS14, GPT, AFF3, ACSL5, ADPRM, ZNF134, IL7, TEX11, FXYD7, APOBEC3F, PRKCH, FBXL8, FHL5, PHACTR1, PRRX1, GDF5, RPL3L, SIGLEC9, GPALPP1, DENND2D, CA6,
ARMC1, H1-1, RHOBTB2, MROH7, SMCHD1, BTN1A1, OPRL1, IL17B, ADAMTSL2, KRT9, CAMK1G, KANSL3, SLC66A3, ADRA1D, LCN1, SOCS5, CAPN9, SERPINA5, PRRG3, PFKFB4, CXCR3, TMEM14A, PRKCE, FOXH1, GFRA3,
POM121, MYH13, PAGE4, CIRSR, NIPSNAP3B, KCNF1, ADGRB1, TMEM50A, GUCY2C, FCGRT, GJA3, ANKRD40CL, MTM1, CEP83, YEATS4, SPATA31A3, GNRH2, SLC6A7, RSPH6A, MAP3K10, VSX1, SLC13A2, SPIDR, CCDC170, KCNN1,
ASTN2, CATSPERG, TP53RK, KIT, SOSTDC1, TMLHE, CYTH3, C5, MPIG6B, QTRT2, SLC9A3, TAOK3, GTF2F2, ZNF516, CRMP1, VSIG10, DDX42, ANGPTL7, USP7, BRS3, HLCS, ALPG, STIMATE, ASIC4, SLC5A6,
CAPN5, GRM2, TLR6, KLHL12, MMP26, WNT3, FGF8, PRDM11, FKBP1B, COPZ2, PDE8A, CACNG1, GOLGA6B, CLCN2, TSPO2, KCNC3, GALNT8, ASB7, P2RX6, CSNK1G1, COQ8A, CHRND, TMEM100, SLC16A8, SNN,
KCNG2, DCAF4, NEURL1, CYP2R1, RPGRIP1L, OCM2, GRK5, CD58, CTRB1, ELAC1, SCGB1A1, OMD, GYPC, FOXN1, FBXO24, CACNA1A, SLC25A14, NR4A1, GJA5, LGMN, SOX17, GPR25, KCNJ9, ZSCAN16, MCF2,
TNFRSF10C, GPR176, APBA1, HSFX2, ABCB1, RNASE12, SFTPD, NKX2-8, TRPV4, TBX5, CPNE6, FRS2, LILRB5, NECTIN3, DTL, SHC3, ROBO4, PHOX2A, TAF1A, GUCA2B, SYN1, LRRC19, RGS20, CPLANE1, ZBTB7B,
PTPRN2, CA3, COL1A2, SSTR1, TPM3, DUSP13A, CYP27A1, CAPN6, SEMA4G, GCNT2, ABL1, PFKFB1, HNRNPCL1, ADAM30, CBARP, GTF3C5, GAB2, HLA-DMA, MDM2, FGF6, SERINC5, TRHDE, SLC6A2, ZIC4, OLAH,
GAL3ST4, OVGP1, IFT140, TCF21, GPR37L1, MYH1, FOXA2, HAP1, TREX2, CTRC, ACE, CRHR2, PKLR, GRAP2, SMPDL3B, ATP2C1, RAB40C, ARHGAP26, ZNF589, NEDD4, POLR3C, CNRIP1, TLK2, SYTL2, SMNDC1,
S100G, OGN, ZNF174, RFPL2, RIPPLY2-CYB5R4, KIAA0513, APOBEC2, REC8, ABCB4, ACADSB, HOXA6, COL6A2, KHDRBS3, DNAH6, SCN5A, TREH, PCDHB1, GTF2IRD2B, CAMKV, TPSD1, SLC22A3, LOC128966610, CACNG2, IPO8, FN3K,
LRIG3, RPGR, HS6ST1, FEV, KSR1, OR7A17, RENBP, EVC, MAPK4, ANK2, PTPRN, NOPCHAP1, CHRM5, RUNDC3B, CBFA2T3, PIK3C3, FRAS1, ZNF268, PMAIP1, PIWIL2, IL13, TMEM143, PHAF1, ANXA9, PRH1,
OR10H1, GAST, PAX7, ABI3BP, ATP7A, GRK1, IFNA6, NRXN2, CRYBA4, DNAAF1, DDX4, CASQ1, RGS7, PSPN, SLC35E3, UST, MYO3A, CNNM1, KIF25, NEK3, DNAAF8, GHR, GPR132, GUCA1B, INPP4A,
ZNF592, HOXD9, RAPGEF1, PREB, SCNN1D, EEF1AKMT4-ECE2, APOL5, LDAH, CAPN3, IL20RA, NMUR1, AUTS2, OR10C1, OSBPL7, SLC52A1, KCNC4, SYK, SLC22A13, AQP8, MATN2, GABRQ, IFT74, POU3F4, MFHAS1, GDNF,
TLR1, DFFB, SPINT4, GFRA2, H2BC11, HYI, LALBA, USP27X, FAM110A, KIFAP3, LPAR1, AGRP, EIF1AY, MYO1A, ZEB1, NEUROD6, LOC122526780, IL36A, GHSR, PSME3IP1, UCP3, SLC26A1, CHRM4, TRHR, IQSEC3,
BMP4, CHP2, PHF13, ROPN1B, CDKL5, IKBKB, SOX14, CALY, PLXNC1, PAX3, CA7, VSTM4, CCDC134, EDN2, PRAMEF12, GRTP1, DAGLA, ZNF587B, TDRD12, HAVCR1, OSR2, DUS4L, FAAP20, ANK1, NR5A2,
DCHS2, KDM4D, TBPL1, AMELY, PEX12, CBL, GPR85, FUT5, ABHD3, TLX3, CNTFR, SIRT3, AP1AR, FRK, MYL1, FBXO22, RXYLT1, XYLT1, SNAI1, GRIN2D, MEGF8, S100A5, SGCA, UNC5C, PEX11A,
ANO10, TRMT1L, TRPC7, TNNC2, PRKAR2B, KCNE1, SLC43A1, SFTPC, LGALS12, MRLN, RGSL1, KCND1, F8, LIPT1, SLC6A13, MYOZ1, TRMT61B, RARA, KLF3, CCDC82, NDOR1, TNFSF8, BRCC3, AMACR, NEO1,
OPRD1, MYL2, DNAJC10, CACNA1B, AP3M2, PHLPP1, MT1M, NECTIN4, CHFR, GPR75, MMP17, SLC10A3, TEDC2, ADAM7, THSD7A, ZNF423, PLA2G12A, PRB4, WDR25, MYOT, LONRF3, CPM, GRAPL, PYCARD, P2RX7,
CRYZL1, VILL, PRELP, SLC22A11, ACOXL, AGFG2, FZD5, NTM, OLFML3, PDCD1LG2, ZMIZ1, POU3F3, CPLX2, RASA3, BMP3, TBX2, OR1F1, CRISP3, OMP, OLFM1, CTRB2, SELENBP1, MTOR, PTK2B, PARPBP,
SSX3, PADI2, SYT1, TSNAXIP1, CDK5R2, GNG13, KIF17, MANSC1, GRM5, SARDH, GSTA3, ONECUT2, ZNF33B, GATA1, VPS33B, DUSP28, GABRB2, MTNR1B, THOC1, HLA-DOA, DNAI7, VWA7, FOXD2, AQP7, LIN7A,
SLCO2B1, LOC100652777, MYL5, WDR47, RNF31, ADH1C, SMIM41, TMSB4Y, FGF22, GHRH, BTNL8, SPTLC3, PTPN21, SMAD6, H2AJ, SGF29, PRM2, SCN3B, RGS11, FKRP, PROS1, PDE6A, CASR, ZNF552, TMEM50B,
NR2E3, GAP43, FGF14, YWHAH, RAX, PLSCR2, ZPBP, PDE7B, KCTD11, BRINP3, EFNA2, PNLIPRP2, CACNA1E, NOL10, ZFY, SLC14A2, KLHL1, UCN, EDA2R, CAVIN2, ITGA10, CHKA, FGF5, MAGEC3, CPA4,
DENND5B, TOPBP1, SLC4A8, PTGER1, DRC4, ADAM11, ROS1, EIF2AK3, OPN1MW3, IQSEC1, SSUH2, CYP7A1, MYL11, CRYZ, CNTN6, SLC5A2, ZNF75D, ALLC, BCAS2, LRRC17, LSM6, LRRC3, CCDC40, CA4, PRR15L,
P2RX4, PYY, LOC124903372, MYT1L, ASB4, FGF13, ACTA1, TSGA10, PTPN9, GPR6, TBCE, RAB28, S1PR2, SOD3, PGR, AGBL2, KITLG, PCDHA2, DGKH, ITPKA, NMI, CPNE7, TLE6, TBL1Y, CNIH3,
AURKC, TLN2, ANKMY1, HCRT, TESMIN, LOC124906741, SPATA17, SCNN1B, RCVRN, GNG3, DNASE1L2, SMPD3, RGL4, FRRS1L, BEST2, SOX21, ZNF816, ECHDC1, ARR3, ANO1, YPEL1, SLC35A1, TRIM6-TRIM34, TBC1D9, EVX1,
ALOX5, CSRP3, VPREB3, NME5, FOXJ1, ST3GAL2, GLRA2, PID1, DRC8, ADAM20, RAB15, SEMA7A, GUCY1A2, CHST5, RPL39L, ADAM17, PCDHB12, NSG2, KPLCE, TAF1C, SIPA1L1, LTK, THY1, NCOA2, HTR1A,
GPR17, TBC1D15, VTCN1, TRAPPC8, WNT4, RNF43, PAX8, PLA2G1B, PNMA3, TEX13B, SYCP2, SMR3B, CT55, NPY4R2, BRAF, TFDP3, MTHFSD, METTL16, RAD51D, BLZF1, ARAP3, ADAMTS2, SLC43A3, TARDBP, TTC39A,
SLC15A3, NLRP1, NEUROG3, OR2H1, MEPE, CASS4, GALR3, HNF1B, GNG11, HAAO, PTPN4, ELF5, PAAF1, ATP8B2, TUBAL3, PROP1, DGKI, LAMP3, CDHR5, NAGPA, TSPYL5, RWDD3, THRA, KRABD4, DNAH7,
CHRM2, TRIM5, SEH1L, CMAS, EFCC1, SEMA6B, DNMT3L, ZNF385D, KRT37, TSPY2, ARRB1, PRKRA, CFAP74, PLPPR4, GPR173, HTR1B, QPCTL, CACNA1F, ANGPTL2, CCZ1B, ATP1B4, DGKQ, OXT, NRG2, KLK15,
SYNE1, DNAAF3, LOC128966601, MS4A12, TNNT3, POU4F3, H4C7, TRAPPC11, PNLIP, KCNAB3, CDK5R1, GUCA2A, ADGRB2, PCDHB13, TENM4, EDNRA, SYNGR4, PDE5A, RAPGEFL1, SLC2A11, CNTN2, CDH20, GOLIM4, TRDN, ABCA4,
SZT2, ITGAX, LSP1, HNF4G, BRDT, TIMM8A, KCNC1, TFR2, ZZEF1, MLH3, CD207, KCNH1, ENTHD1, LY9, NOVA2, PANX1, PEX5, KCNIP2, ITGA1, CYTH4, ANKRA2, OR7C1, TRIM11, ANKEF1, MFAP3L,
BARX1, ADAMTS7, PRND, DLGAP1, PCDH12, MCUR1, FOS, TOP3B, TOPORS, ADAMTS8, HPGD, TAS2R4, OBSCN, SSX5, DYRK1B, HOXD12, CCR3, BFSP2, MAP2K4, MTHFR, HIVEP2, SLC18A1, PHKG1, SPTBN2, SLC24A1,
NHERF4, RBFOX1, LY86, THAP12, LGALS9C, NTRK1, FAM163A, PHYHIP, DNAJC22, TYMS, RYR3, DNAH9, SHOX, RIN3, GRM1, TMEM35A, SPARCL1, ADAMTSL3, KL, LOC107987479, SPTBN4, PLEKHA6, MAP4K3, LRRC61, KCNS3,
SGCG, ABCC9, GPRC5B, GPX5, TMEM209, KRT38, PSORS1C2, NCR1, R3HCC1L, SPMAP2, RNASE4, NFX1, PIGZ, DDX51, FBXO41, EMX1, GRPR, FKBP6, SNCB, PCSK7, RNF38, ATF7IP2, PARP6, IL1R2, RBMY1J,
PIK3R5, MTSS2, CATSPERZ, FAM53B, KLF1, DYNC2I1, EMC10, CHRNE, BPY2B, FRMD1, RAB11FIP2, ASGR2, DTNB, OR5I1, AMT, OBP2A, NDC80, APOBR, ACTR8, COL5A3, RCAN1, TLR4, CREBBP, CLDN9, PRKCG,
KISS1, RAPGEF4, SCG5, DSTYK, NEIL1, EXTL1, CDK19, DGKG, RANBP17, PRSS58, AP3S1, THUMPD1, TNFRSF8, ZNF532, PRRG2, PPIL6, PPM1B, DCPH1, PRKAB1, GP2, SLC8B1, IL37, FOXRED2, SPTA1, CHRNG

Decreased expression (385):
TRAPPC3, KRT14, PLOD3, TKT, TUBA4A, TNIP1, ETFB, TIMP1, TES, ATP6V0B, DNAJC7, NPDC1, MSMO1, NUP85, DDIT4, STUB1, MT2A, HSD17B10, POLR2I, WBP2, ECH1, ATP6V0C, EEF2, PTPN1, PUF60,
BAG3, NPLOC4, ANXA2, CD81, MSN, S100A8, VIM, COTL1, PFN1, PLK1, AKT1, PGAM4, FIS1, PSMD2, SDHB, JPT1, LRP10, MRPS7, DSG2, BLCAP, DHRS7, CHIC2, BASP1, ATP5PD, PLCB3,
MRPS16, UQCR10, STXBP2, VAT1, DLST, PYGL, MRPS2, FBXO46, IGFBP7, DCTD, PRDX1, TRIB3, MRPL58, RPL18A, NFKBIA, CCNB1, HLA-E, TMEM59, SFXN3, ENOPH1, ABHD10, GNAI2, DNAJC1, TMED9, HSPB1,
COX6B1, ITGAE, RNF167, CDC25B, TOMM40, MAP7D1, ARFIP2, CIAO2B, CCNI, EIF3I, SYNGR2, RPS9, DNAJA3, MYDGF, NRIP1, RBM42, LIPG, PEF1, PAM16, POLD4, HMG20B, HPS6, PRMT1, CDK4, TSPO,
S100A9, MT1X, PSMB2, GNAS, TMEM147, TUFM, GTPBP8, TMED10, PSMD3, NDUFA13, UQCRQ, EMC6, SLC16A3, SMARCD2, AKR1A1, LLGL2, CLTB, LOC112694756, DHPS, PFKP, CDCA4, NDUFS5, NELFB, FAU, TMA7,
SLC38A10, NHERF1, SEC61A1, TSPAN4, RNF220, VPS4A, KRT18, SAP30BP, OPTN, MRPS15, PTOV1, TRAFD1, IER3, HINT1, DIPK1A, RPL36, CAP1, JMJD6, ATOX1, MZT2B, COPZ1, RAB5IF, GRWD1, CYB5R3, ATP5F1D,
ARL6IP5, BACE2, ANXA6, FAH, PARP1, NUDC, TNPO1, MRPL12, PPA1, CLPTM1, UQCR11, ACTN4, HLA-B, SGTA, PDIA3, CAPNS1, CXCL13, ATF5, WASF3, EFNA3, CLTC, CD151, SEC16A, GABARAP, MVP,
LIMA1, TBCB, LDHA, OXA1L, CCND3, NDUFB2, PPP1R13L, ARPC1B, CEBPA, MRPL37, UBC, REEP5, ZYX, ATAD2, ARL6IP4, PITPNM1, PFN2, RPN2, CHCHD2, NDUFV1, GFUS, FSTL1, TNFRSF6B, YME1L1, RCE1,
MZT2A, TMBIM1, SREBF1, PSMB7, GABRE, PPP1CA, PRPSAP1, COPS6, NPM3, NINJ1, ATP5F1B, TRIP10, YARS1, ARMC6, PGM1, SH3D19, YIF1A, CEBPB, VDAC1, PPP1CC, EDF1, CERS6, RNF187, PLIN3, CLASRP,
UBE2S, UBA52, SUMO4, NDUFB11, PHLDA2, TMBIM6, TIMM8B, TECR, RCC1, CUEDC2, ABCF3, HLA-C, PSMB8, GPS1, ATP11B, ZBED2, RPL12, AURKB, ADAM15, KIF2C, NDFIP1, CERS2, NAP1L4, SUN2, RPS29,
GRINA, NT5DC2, FXR2, ZFAND3, BSG, NT5C, DDX50, RPL7A, ANP32B, SNX11, AHCY, SH3GL1, TRIP6, MAP2K1, GRN, EIF4H, KLK11, IRF3, SNCA, TRIM28, ACP2, CCT7, PSME2, UBA1, CIRBP,
P4HB, BUD31, ISOC1, NXT1, TWF2, ACTR1A, PRR13, ASCC1, TSPAN3, UBAP1, HLA-G, EVL, PRDX4, RPS10, RPL9, TUBA1C, GOLM1, PSMA5, GANAB, RAB5C, RPL13A, GRB2, EIF3B, CS, SLC25A11,
PPP1R8, NDUFA1, DCXR, POLR2E, ATF4, LMNB1, CAPZB, RCC1L, AXIN1, RPS16, RPS8, NOLC1, PRSS21, PIEZO1, ETHE1, SRPRB, FSTL3, ABHD17A, ATP5MF, KCTD2, CHMP7, KDM5C, NME2, NOTCH1, PSMB6,
CXCL6, GPX3, MRPL24, BCKDK, ATP13A1, RIPK4, PA2G4, MTA1, AARS1, FOXD1, PYCR1, PRPF19, ACTG1, RNF114, DCTN3, ATP6V1F, POLR2L, UBB, ZNF593, AP2M1, MAPKAPK3, HGS, SCAP, P3H1, CLPP,
KHSRP, HSPD1, TMEM222, IFRD2, EIF4EBP1, PFDN6, TUBB6, NDUFS7, AAR2, DCPS, XRCC1, SARAF, GTF3A, GADD45GIP1, CSK, MANF, CALR, TIMM13, YBX1, RANGAP1, PABPC1, CXCL1, RPL35, PCBP4, QTMAN,
LDLRAP1, RAB7A, DYNC1H1, CHPF2, MEX3D, SMARCB1, AP2S1, NHP2, RPS4X, POTEF
